Set: BLTP3A
Organism: Homo sapiens
Source: Harmonizome dataset CM4AI KOLF21J CRISPRi Gene Perturbation Atlas
Set type: gene perturbation
Association: gene-gene perturbation associations by differential expression of gene A following perturbation of gene B
Measurement: gene expression by RNA-seq
bridge-like lipid transfer protein family member 3A (NCBI Entrez Gene Database, 54887)

Increased expression (240):
SLC6A18, PRODH2, OSGIN1, OR10A2, ZNF560, OR2J3, SLC15A5, SYCP3, FAM90A1, DMRTC1B, FOLR3, BTK, TXNDC8, LILRA6, MYBPHL, RASL10A, LAX1, MAP3K7CL, NPAP1, FAM167A, MS4A4E, ADGRE3, PPBP, FNDC7, TUBB8,
MID2, BMP3, ABCA4, OR5AS1, SCIN, SNAI2, TWIST1, TPH1, SPDEF, KRTAP13-4, CD34, TAS2R19, ATOH8, ARSF, TRIM73, SPRR1B, SHISA7, SLC28A3, OCM2, TMPRSS6, ACVRL1, GAGE12H, IDUA, PITX2, LOC124900192,
DEFB108B, DDC, YIPF7, MCHR1, PNLIPRP3, SPI1, OTOR, SRGN, FIMP1, PKD2L1, EIF2S3B, HTD2, SPMIP9, DRC5, CIMIP7, SPMIP3, LOC124903233, CFAP107, DIPK1C, MINAR2, CCDC198, FAM240B, TMPRSS3, ASB9, TTR,
TLR7, HAPLN2, OLAH, TEX101, PTPRC, PRB4, ELAVL4, DDX43, SLC22A11, RNF17, TLR4, TLR8, TSPAN8, LY6K, SOAT2, PCDHGC4, TACR2, FOXI2, SLC12A3, CFAP45, ADGRG1, TLR9, FOLR1, ANKRD30A, PCDHGB4,
PCP2, CAMK2B, BPIFB1, ERICH6B, WFDC6, CALHM1, C11orf16, SLC11A1, DGCR6, HHATL, POF1B, PCDHGB2, RPA4, KRT3, CER1, NACA2, LRRC46, AKR1B15, EREG, COX6A2, ALOXE3, PLA1A, FKBP1C, TTC24, DRC1,
TMEM255A, ZPBP, GOLGA8N, CCDC170, OR52N4, PCDHAC2, OPTC, ERVV-2, SFRP4, CHRNA2, TF, GAL3ST2, PENK, NOBOX, CDH22, RBBP8NL, CFI, DUSP26, SCGB1A1, IL17B, APOL5, MAPK11, CDCP2, NUTM2A, KCNK15,
SERPINE1, PPP1R3A, BIN2, RERGL, GH2, DMTN, APOL1, LRRC32, CPZ, NTSR2, C10orf105, IRX4, HTR4, CD8A, MROH2A, LY6G5C, HSPB2, PEX11G, ZNF155, MYORG, UNC5D, PLAC8L1, PTPN3, ULBP3, DOCK1,
ALPK2, UBOX5, SPEF2, FRMPD2, PRTN3, SNX31, CDK20, C1orf21, SETD5, MACF1, SNRPE, DBP, ISCU, IAPP, NKIRAS2, AR, MYBPC1, HTR3C, MANSC4, OR2H2, PDIA5, DBF4, PRR36, MINAR1, ASB2,
POU3F4, UPK2, PMP22, COL4A6, C2CD4A, PTGER4, SNRNP27, IVNS1ABP, YIPF6, TMCC2, ERLIN2, PTPN11, EAF2, LLPH, ZBTB7C, UCP2, OSBPL1A, PRKAB1, TPMT, ABCD3, HTRA1, ZSCAN30, RYR1, CDHR3, SSBP1,
MIX23, NUP98, NUMBL, PINX1, ZFP82, PRCP, TCERG1, RRAS, TKFC, DGUOK, NDNF, ABCC3, DNAAF11, SLC24A3, ACP1

Decreased expression (102):
- KCNRG (potassium channel regulator)
- PGM5 (phosphoglucomutase 5)
- CLCA1 (chloride channel accessory 1)
- AKR1C2 (aldo-keto reductase family 1 member C2)
- SPAM1 (sperm adhesion molecule 1)
- CEMP1 (cementum protein 1)
- CLEC12A (C-type lectin domain family 12 member A)
- ABCC9 (ATP binding cassette subfamily C member 9)
- ERAS (ES cell expressed Ras)
- ADAMTS15 (ADAM metallopeptidase with thrombospondin type 1 motif 15)
- PCDHB4 (protocadherin beta 4)
- SLC23A1 (solute carrier family 23 member 1)
- MYL3 (myosin light chain 3)
- ITIH4 (inter-alpha-trypsin inhibitor heavy chain 4)
- SLC22A13 (solute carrier family 22 member 13)
- CLCF1 (cardiotrophin like cytokine factor 1)
- ST8SIA4 (ST8 alpha-N-acetyl-neuraminide alpha-2,8-sialyltransferase 4)
- EBI3 (Epstein-Barr virus induced 3)
- HYAL3 (hyaluronidase 3)
- GNG8 (G protein subunit gamma 8)
- POMC (proopiomelanocortin)
- FGR (FGR proto-oncogene, Src family tyrosine kinase)
- RIPPLY2 (ripply transcriptional repressor 2)
- CLDN16 (claudin 16)
- H3C1 (H3 clustered histone 1)
- VAV1 (vav guanine nucleotide exchange factor 1)
- UBXN10 (UBX domain protein 10)
- VEGFD (vascular endothelial growth factor D)
- CFAP126 (cilia and flagella associated protein 126)
- ERFE (erythroferrone)
- SP140L (SP140 like nuclear body protein)
- MYH2 (myosin heavy chain 2)
- CAMK2A (calcium/calmodulin dependent protein kinase II alpha)
- PNLIPRP2 (pancreatic lipase related protein 2 (gene/pseudogene))
- F5 (coagulation factor V)
- HSPB6 (heat shock protein family B (small) member 6)
- CFAP43 (cilia and flagella associated protein 43)
- OR10AG1 (olfactory receptor family 10 subfamily AG member 1)
- TM6SF1 (transmembrane 6 superfamily member 1)
- CASR (calcium sensing receptor)
- ANKRD37 (ankyrin repeat domain 37)
- PNMT (phenylethanolamine N-methyltransferase)
- ZBED8L (ZBED8 like)
- ZWILCH (zwilch kinetochore protein)
- FMC1 (formation of mitochondrial complex V assembly factor 1)
- IL1RAP (interleukin 1 receptor accessory protein)
- FCGBP (Fc gamma binding protein)
- IL6ST-DT (IL6ST divergent transcript)
- HSF5 (heat shock transcription factor 5)
- GTF2H5 (general transcription factor IIH subunit 5)
- IQGAP3 (IQ motif containing GTPase activating protein 3)
- BOD1 (biorientation of chromosomes in cell division 1)
- MED14 (mediator complex subunit 14)
- LHFPL5 (LHFPL tetraspan subfamily member 5)
- SFT2D2 (SFT2 domain containing 2)
- GAR1 (GAR1 ribonucleoprotein)
- C1orf210 (chromosome 1 open reading frame 210)
- PRPF3 (pre-mRNA processing factor 3)
- MADCAM1 (mucosal vascular addressin cell adhesion molecule 1)
- ROCK1 (Rho associated coiled-coil containing protein kinase 1)
- QPCTL (glutaminyl-peptide cyclotransferase like)
- ZCCHC8 (zinc finger CCHC-type containing 8)
- ZNHIT3 (zinc finger HIT-type containing 3)
- BLTP3A (bridge-like lipid transfer protein family member 3A)
- LRRC1 (leucine rich repeat containing 1)
- MRPL41 (mitochondrial ribosomal protein L41)
- POLR2A (RNA polymerase II subunit A)
- SLC25A48 (solute carrier family 25 member 48)
- ABLIM1 (actin binding LIM protein 1)
- MED20 (mediator complex subunit 20)
- RBM15 (RNA binding motif protein 15)
- MRO (maestro)
- PHF11 (PHD finger protein 11)
- SELENOP (selenoprotein P)
- RP2 (RP2 activator of ARL3 GTPase)
- RRAGD (Ras related GTP binding D)
- ARL1 (ARF like GTPase 1)
- LINC02762 (long independently transcribed non-coding RNA 2762)
- CBLN1 (cerebellin 1 precursor)
- ACTR2 (actin related protein 2)
- MAML3 (mastermind like transcriptional coactivator 3)
- PTGDS (prostaglandin D2 synthase)
- CYP39A1 (cytochrome P450 family 39 subfamily A member 1)
- BCL6B (BCL6B transcription repressor)
- CAPN1 (calpain 1)
- ZNF24 (zinc finger protein 24)
- HMGN5 (high mobility group nucleosome binding domain 5)
- CSDE1 (cold shock domain containing E1)
- SOHLH2 (spermatogenesis and oogenesis specific basic helix-loop-helix 2)
- OMA1 (OMA1 zinc metallopeptidase)
- CHKA (choline kinase alpha)
- PPP2R1B (protein phosphatase 2 scaffold subunit Abeta)
- CDYL (chromodomain Y like)
- NRG4 (neuregulin 4)
- ODAD2 (outer dynein arm docking complex subunit 2)
- MAP4K5 (mitogen-activated protein kinase kinase kinase kinase 5)
- ANKRD45 (ankyrin repeat domain 45)
- CENPQ (centromere protein Q)
- GOLGA7 (golgin A7)
- TLE4 (TLE family member 4, transcriptional corepressor)
- RDH5 (retinol dehydrogenase 5)
- G0S2 (G0/G1 switch 2)
